# Cinoxacin

Organism: Homo sapiens
Source: Enrichr library LINCS L1000 Chem Pert Consensus Sigs
Set type: genes differentially expressed after treatment with a drug or compound
Resource: https://maayanlab.cloud/sigcom-lincs/#/Download

Up-regulated or higher (247):
ACTA2, ADGRA3, AFF1, AGR2, AK4, ALAD, ALDH1A2, ALDH3B2, ALOX5AP, ANO1, ANP32A, ANXA6, APEX1, ARHGAP15, ARHGAP26, ARHGDIB, ARL6IP5, ASCL1, ATP2B4, ATP5F1A, ATP5MC2, ATP5MC3, ATXN1, BAG2, BCHE,
BRD3, BTN3A2, C1R, C7, CARMIL1, CCDC47, CCT2, CD14, CD163, CD53, CD74, CEP63, CES1, CHL1, CHST2, CNN1, CORO1A, CP, CPD, CTSB, CTSC, CXCL1, CXCL2, CXCL3, CXCL5,
CXCL8, CXCR4, CYFIP1, CYP1B1, DDHD2, DLST, DMD, DNAJA3, DOCK2, DPYD, DPYSL2, DRC9, DVL3, EBP, ECPAS, EGR1, EIF4A1, EIF4G1, ENC1, ENO1, ENO2, ERAP2, ERLIN2, ERO1A, EYA2,
F13A1, F8, FABP5, FAM120A, FAM171A1, FBP1, FDPS, FGF1, FKBP1A, FLNA, FMO2, FNBP1, FOXC1, FUS, FYB1, FZD3, GALNT12, GALNT2, GANAB, GATA6, GFPT2, GLT8D1, GLUL, GMDS, GNA15,
GNAI1, GNAQ, GNAS, GOLM1, GPI, GPM6B, GSTP1, GULP1, HACD1, HDGFL3, HLA-DRA, HLA-DRB1, HLTF, HNRNPA1, HSD17B4, HSP90AA1, HSP90B1, HSPD1, HUWE1, IDH2, IFI16, IGF2BP3, IGFBP2, IGFBP5, IKZF1,
IL13RA1, IL2RG, INSR, IQGAP2, IRF4, KCNMB1, KIF20A, KIF5C, KLK11, KMT5B, KYNU, LAMC1, LAPTM5, LCN2, LCP2, LDHB, LMO4, LRRFIP1, MAFB, MAGEA12, MAGEA3, MAGEA6, MAOB, MARCO, ME2,
MECOM, MED13L, MEIS1, METRN, MIF, MMP12, MPHOSPH9, MRPS16, MS4A6A, MSLN, MYB, MYH11, MYLK, NACC2, NBPF10, NCALD, NCKAP1L, NEK4, NR2F2, NUCKS1, PAICS, PAK1, PALLD, PAN2, PCOLCE2,
PCYOX1L, PDE8B, PDIA3, PDIA6, PHB2, PI3, PIK3R1, PLAT, PLOD2, PLPBP, PLTP, PNMA1, PRMT1, PRPF19, PSMA4, PSRC1, PTGER4, PURA, R3HDM2, RAD23B, RAN, RARRES1, RFC5, RNFT2, RPA2,
SCD, SELL, SERINC5, SERPINA3, SGPL1, SH3BGRL, SHCBP1, SLA, SLC6A14, SLIT2, SLPI, SMAD1, SMC1A, SMC2, SOBP, SORBS1, SORD, SORL1, SPARC, SPP1, SRSF1, STC1, STEAP1, SVIL, TCN1,
TGM2, TJP2, TKT, TMOD1, TNC, TNFAIP2, TPI1, TREM1, TRIM32, TUBA1A, TYMS, UPF3B, UPK1B, VCAN, VDAC1, VIM, VSIG4, XPO7, YWHAQ, ZBTB38, ZNF274, ZWINT

Down-regulated or lower (245):
GDF15 SPRED2 DBI OBSL1 EZR MTRR MME FN1 SDCBP IFI27 EDN1 PLIN2 HSPB8 RYR1 PERP SCGB1D2 RARRES2 TXLNA NIT1 CRYAB RGS2 MT1G RNF19B DNMT3A PEG10
TNNC1 SLC30A1 TIMP1 ZBTB20 TIMP3 UPP1 IRF7 CHI3L1 PPFIBP2 SLC38A2 FST SPON2 ARNT2 JUND TNNC2 RCAN2 TXNDC9 ITPRID2 RND3 BCAM DDX3Y ACTA1 COTL1 IFNGR1 MMP7
DLK1 BANK1 CDKN1A TNNI1 PFDN4 DEGS1 ANPEP CD40 CKM GAL PLA2G4C AREG SCGB2A2 CARD10 KDM5D NNMT CDC20 PHACTR2 CD55 MT1M DAB2 AQP3 TNNT1 PLEKHM1 CCN1
MYL1 MT1E LYPD3 SCAND1 TGFB1 RRAGC MMP1 CHGB MAP7 CCNG2 GSTT1 ACTN2 CTNND1 DUSP11 IFITM1 LXN MT1F HOMER3 ZNF544 MB MEST SGK1 KRT18 SMPDL3A MT1H
HSD17B2 DRAM1 AGT SEZ6L2 TSPAN13 CTSD MYBPC1 RBM34 ADIRF RAB8A SUPV3L1 GRB7 USP9Y SDC4 ARG2 SOCS2 PKP2 MAOA TACSTD2 TSC22D3 ACADVL ASS1 P3H2 KRT14 CST1
OSBPL3 STK17A ADM SHC1 SNAI2 OSBPL10 GADD45A AZGP1 SPRY2 CALML5 SLC6A3 PXDC1 ANXA1 CACNA2D2 MUC2 GREM1 WASHC4 PLEKHA5 ELOVL1 MYBPC2 ADGRG2 TES POLR2L PTPRE PPARG
TNNI2 LY6E MT1X ZNF586 FABP4 STK10 CGRRF1 JCHAIN DCK SLC6A8 STAP2 FCER1A RTN2 PDLIM5 MYBL1 PLA2G4A RNF128 EEF1A2 MGLL LDOC1 LGALS1 RPS4Y1 MYOT PXN IPO13
PELI1 ACAA2 MYL2 TENT4A ZNF395 ADGRF5 KRT8 CD52 CPA3 CASP1 RNASE1 CYB5A PLAAT3 INHBB CEBPB COX7A1 FRZB SPRY4 SOWAHC CAMSAP2 DPP4 CXCL14 DHDDS CYTL1 SWAP70
RGS16 RGCC CA4 CHAC1 ISG15 TIPARP HOXD1 ARMCX1 TTN GJA1 SDC1 CTBP2 KLHL41 TESK1 KRT23 ZNF331 FADS3 DDAH1 CA2 TIMM13 TFPI2 DLC1 PTS WTAP IL32
NVL MTCL1 MYH2 SCGB2A1 IRF9 PPP2R3A PPP1R3C CD36 SLC7A5 RELB ANXA4 CLC SERPINB5 TMEM158 RAC2 CCN2 TMEM41B MFAP2 IFI6 EIF1AY
